Organism: Homo sapiens
Source: Harmonizome dataset CM4AI KOLF21J CRISPRi Gene Perturbation Atlas
Set type: gene perturbation
Association: gene-gene perturbation associations by differential expression of gene A following perturbation of gene B
Measurement: gene expression by RNA-seq

Increased expression (234):
USP26, SAMD5, SFTPB, PAX2, CD8A, PTCRA, ASPA, PADI6, ZPLD1, CDKN2B, C1QTNF9, SCRT1, OR56A3, CLIC5, SPINK9, HEATR9, SPTBN5, SPINK6, MUC6, LRRC32, PLCZ1, SPRR2F, ERVV-2, PF4V1, GOLGA8H,
CRYBB3, PLAAT4, MYMK, LGR5, ABHD1, MPEG1, GSTT2, ENAM, SPACA5, VWA5B2, FAM9C, THEMIS, ENTHD1, GAD2, SPAG6, GPR52, SERPINA10, CSNK2A3, PCDHB8, ADGB, PAX8, C12orf71, ABCG5, SIGLEC7, LILRB5,
B3GNT3, PTGS2, UBE2NL, MUC5B, GRP, GRXCR2, TMEM151A, HGD, UNC45B, LY86, SCPPPQ1, CAPN9, ZG16, SPEM1, PDF, SLC2A5, RSPH4A, TFF2, SMPX, CYLC2, FOXC2, SOHLH1, TAS2R60, LOC114841035, LINC02268,
SMIM43, EZHIP, GARIN1A, ELOA2, ARX, OTOS, GBP3, RAG2, LY6H, KL, NDP, KLHL31, CD300LG, LIPC, RS1, FRMD7, FPR1, PRLHR, SRL, HRH1, FOLR1, WSCD2, C4orf17, GPR85, GPR88,
C7orf57, CCR3, SLC45A2, TLR4, IL6, DNASE2B, GOLGA7B, NPIPB9, SLFN11, EGR3, WFDC1, WFDC6, TBC1D10C, UGT2B15, SLC6A20, GCOM1, PHOX2A, C11orf91, BTNL2, F13B, EXTL1, C20orf173, SLC38A3, BCL2L15, ERICH4,
CCL27, IL17REL, PKDREJ, NT5C1B, SPATA4, FAM135B, FBXO40, PTPN22, C8orf89, SLC4A1, PTHLH, SCNN1B, IL19, IL40, P2RY13, EVPLL, C2CD4A, PLA2G12B, MAGED4B, ENTPD8, DLX3, CLEC4C, TPSAB1, VAX2, HLA-DQB2,
TGM6, PPP1R3C, SCIN, ADAM20, DRC1, SPDYE2B, MMEL1, CCDC170, FOXS1, LOC102724877, OR51I2, MS4A10, GPT, FGF6, DDX53, RAMP3, TMEM156, LAMB3, DEFB135, NUTM2B, DBX2, MAPK11, EFCC1, NUTM2A, AOC3,
GPR149, AMER2, PLA2G4E, SERPINB5, LRRC25, ERVV-1, PMS2, GLS, SHROOM2, BIN3, FAM43A, SPOCK3, ZC2HC1A, SLC35B2, HDAC7, CENPX, AKNAD1, ADAMTS20, RAB13, YPEL2, CDK2AP2, ARCN1, TAGLN, C2orf72, RFPL3,
SRGN, APOBEC4, TRERF1, ZMIZ1, AGPAT2, SLC25A48, BUB1B-PAK6, IFIT2, FGF23, LRIF1, IFT25, N4BP3, CDS2, RPS27, TIMP3, CCDC50, ASRGL1, SEMA3E, AR, UTP3, RBMX2, IRS1, CD300A, ESF1, FNBP1L,
COQ3, THUMPD2, AAAS, MIPEP, PSME3, MYRF, GSDMB, ARL2, SNW1

Decreased expression (88):
- CFAP298 (cilia and flagella associated protein 298)
- ZMYND15 (zinc finger MYND-type containing 15)
- NLRC3 (NLR family CARD domain containing 3)
- MRAP (melanocortin 2 receptor accessory protein)
- ANGPT1 (angiopoietin 1)
- CD101 (CD101 molecule)
- SOX30 (SRY-box transcription factor 30)
- CHRNG (cholinergic receptor nicotinic gamma subunit)
- CD1D (CD1d molecule)
- BTBD19 (BTB domain containing 19)
- PDCD1 (programmed cell death 1)
- ATOH7 (atonal bHLH transcription factor 7)
- DNAJC28 (DnaJ heat shock protein family (Hsp40) member C28)
- TMIGD2 (transmembrane and immunoglobulin domain containing 2)
- STMND1 (stathmin domain containing 1)
- SLC37A2 (solute carrier family 37 member 2)
- CSTL1 (cystatin like 1)
- LAMP3 (lysosome associated membrane protein 3)
- LRRC38 (leucine rich repeat containing 38)
- TDRD6 (tudor domain containing 6)
- RGPD3 (RANBP2 like and GRIP domain containing 3)
- NGDN (neuroguidin)
- MSS51 (MSS51 mitochondrial translational activator)
- OTP (orthopedia homeobox)
- GCSAM (germinal center associated signaling and motility)
- CSDC2 (cold shock domain containing C2)
- BAALC (BAALC binder of MAP3K1 and KLF4)
- CXCL14 (C-X-C motif chemokine ligand 14)
- NT5DC4 (5'-nucleotidase domain containing 4)
- UTS2R (urotensin 2 receptor)
- CATSPERD (catsper channel auxiliary subunit delta)
- LILRB3 (leukocyte immunoglobulin like receptor B3)
- CLIP4 (CAP-Gly domain containing linker protein family member 4)
- HDAC4 (histone deacetylase 4)
- CXCR4 (C-X-C motif chemokine receptor 4)
- JADE1 (jade family PHD finger 1)
- PCDHB11 (protocadherin beta 11)
- ENTPD2 (ectonucleoside triphosphate diphosphohydrolase 2)
- ADARB2 (adenosine deaminase RNA specific B2 (inactive))
- ZNF248 (zinc finger protein 248)
- WWP1 (WW domain containing E3 ubiquitin protein ligase 1)
- SPDYE18 (speedy/RINGO cell cycle regulator family member E18)
- TARS3 (threonyl-tRNA synthetase 3)
- GRM2 (glutamate metabotropic receptor 2)
- PCDH20 (protocadherin 20)
- ADGRD2 (adhesion G protein-coupled receptor D2)
- ASB2 (ankyrin repeat and SOCS box containing 2)
- NXF1 (nuclear RNA export factor 1)
- SLCO4A1 (solute carrier organic anion transporter family member 4A1)
- PDZD11 (PDZ domain containing 11)
- TMEM196 (transmembrane protein 196)
- TIAM1 (TIAM Rac1 associated GEF 1)
- IGFBP5 (insulin like growth factor binding protein 5)
- WAS (WASP actin nucleation promoting factor)
- CISH (cytokine inducible SH2 containing protein)
- PCLO (piccolo presynaptic cytomatrix protein)
- DPAGT1 (dolichyl-phosphate N-acetylglucosaminephosphotransferase 1)
- CLBA1 (clathrin binding box of aftiphilin containing 1)
- PPP3R1 (protein phosphatase 3 regulatory subunit B, alpha)
- GKAP1 (G kinase anchoring protein 1)
- KLHL26 (kelch like family member 26)
- RFX4 (regulatory factor X4)
- NUDCD1 (NudC domain containing 1)
- GLI2 (GLI family zinc finger 2)
- CD164L2 (CD164 molecule like 2)
- CLSTN3 (calsyntenin 3)
- DDTL (D-dopachrome tautomerase like)
- CTTNBP2 (cortactin binding protein 2)
- DNHD1 (dynein heavy chain domain 1)
- KRR1 (KRR1 small subunit processome component)
- MITF (melanocyte inducing transcription factor)
- OBSL1 (obscurin like cytoskeletal adaptor 1)
- MRPL14 (mitochondrial ribosomal protein L14)
- THY1 (Thy-1 cell surface antigen)
- ZMYND19 (zinc finger MYND-type containing 19)
- THOC2 (THO complex subunit 2)
- ZFAND4 (zinc finger AN1-type containing 4)
- SCAF8 (SR-related CTD associated factor 8)
- CRELD2 (CRELD disulfide isomerase 2)
- PLD5 (phospholipase D family member 5)
- TNFRSF10B (TNF receptor superfamily member 10b)
- RPS6KB1 (ribosomal protein S6 kinase B1)
- TRAPPC5 (trafficking protein particle complex subunit 5)
- HGSNAT (heparan-alpha-glucosaminide N-acetyltransferase)
- LHFPL4 (LHFPL tetraspan subfamily member 4)
- TPRG1 (tumor protein p63 regulated 1)
- TSSK6 (testis specific serine kinase 6)
- OR2AG2 (olfactory receptor family 2 subfamily AG member 2)

Gene list: F2R
coagulation factor II (thrombin) receptor. Coagulation factor II receptor is a 7-transmembrane receptor involved in the regulation of thrombotic response. Proteolytic cleavage leads to the activation of the receptor. F2R is a G-protein coupled receptor family member. [provided by RefSeq, Jul 2008] (NCBI Entrez Gene Database, 2149)
